BCL11B
Homo sapiens, Harmonizome dataset CM4AI KOLF21J CRISPRi Gene Perturbation Atlas

B-cell CLL/lymphoma 11B (zinc finger protein). This gene encodes a C2H2-type zinc finger protein and is closely related to BCL11A, a gene whose translocation may be associated with B-cell malignancies. Although the specific function of this gene has not been determined, the encoded protein is known to be a transcriptional repressor, and is regulated by the NURD nucleosome remodeling and histone deacetylase complex. Four alternatively spliced transcript variants encoding distinct isoforms have been found for this gene. [provided by RefSeq, Aug 2013] (NCBI Entrez Gene Database, 64919)

Set type: gene perturbation
Association: gene-gene perturbation associations by differential expression of gene A following perturbation of gene B
Measurement: gene expression by RNA-seq

Increased expression (202):
SCN2B, DMRTC1B, GFAP, SSMEM1, LILRB3, ASB10, TUBB1, BRINP3, UBE2U, DSG4, WT1, CCDC68, SPAM1, IL22RA1, MUC1, FOXA1, TM4SF1, PNMA5, TCHH, OR10A6, ADAMTSL2, BHLHE40, VCX, SPACA5, ITIH1,
SLC22A9, ACRBP, HRG, MNX1, OR14A2, HSD3B2, MMP20, B3GNT6, GMFG, LCN10, KCNE4, CPB1, DLX4, PRSS36, GMNC, HEPHL1, ANGPTL3, ZNF492, LOC124901449, RTL5, TMEM275, EIF2S3B, GBP4, OPRM1, OTOR,
SRGN, PDC, DIPK1C, PPP4R3C, DNAAF6, LOC124906892, LRTM3, CATSPERQ, PNMA6F, LY6S-AS1, CSP2, C1orf232, IQCN, C1QTNF9B, SAG, GOLGA6L2, NXPE4, ZNF436, COX7A1, ISM2, KBTBD13, TSSK4, HLX, CD79A, OVOL3,
ATP2B3, SRPK3, XKRX, IMPG1, LTA, PLEK2, ALG10B, C7orf57, SASH3, ABCC9, PF4V1, CHIT1, LMOD2, CAGE1, IRGM, APOC4, TAF7L, SLC11A1, AKNAD1, ADAM2, SLC25A31, CDHR5, C11orf96, GSTT2B, EDN2,
GRIN1, TCEA3, PALMD, SEC14L3, KISS1, GCNT3, GOLGA8K, CNGB1, CLEC18B, DKK1, CYP2D6, CTRB1, PENK, CRHBP, SYNGR4, B4GALNT1, SLC4A1, LOC124901872, IGF2, COL6A5, CNGB3, PLA2G4E, SCGB1A1, IFNE, MT1M,
PPY, OR14A16, XCR1, GRAPL, LST1, RERGL, PATE2, AQP10, SLC51B, MSANTD1, HTR4, SPNS3, CCNO, AGBL4, BIN2, RTN4RL1, GPR87, IDNK, SCTR, INPP5B, SNRK, FOXI3, METTL15, CCL25, NCR3LG1,
FOXP2, PALD1, PPFIA3, ANKRD52, ZSCAN32, RBMXL1, SMIM3, GON4L, WDR72, FHIP1B, ABCF1, AGPAT5, TEX261, PAQR9, KCNJ12, B4GALNT4, SHOX, CDHR4, GGT1, RBM33, FNDC4, SON, TYW3, PEX5L, GGA1,
ARMCX2, FASTKD1, RAD51C, NR2C2, OPA1, MYO10, METTL9, TOB1, LPCAT2, CAPN5, SLC25A37, ZNF510, PKNOX2, SNRPB, KIF15, CCDC3, EXD2, ANP32A, ATP2A3, STARD10, ARIH1, RMI2, KCNK2, SLC49A3, HERC1,
ASB2, CRTC1

Decreased expression (120):
FMO5, HYAL3, TNFAIP3, STAB2, NBPF10, TLR2, FLNC, ZFP3, ARG1, OR8D4, ITK, GABRB2, LDHAL6A, ZNF99, IRX3, RNASE6, SGCA, NWD1, LRRC63, RASA4B, ASCL2, LHCGR, TRIM55, APBB3, OSTN,
CD28, CSDC2, MYH7B, SLC25A34, H3C14, GPR146, SYT15B, OTP, UPK1A, MYL10, GTF2A1L, TTC16, TMPRSS4, PLCZ1, SPEF2, H4C6, H2BC8, RFXAP, KCNMB3, BCORL1, C18orf32, RAB40B, PDK2, SUMO1, LOC124904942,
RASSF7, NADSYN1, DEF6, MED30, NAT2, PLA2G4B, TIGD6, HCLS1, ZSCAN22, SV2B, TNS2, EPSTI1, ZNF215, OR3A2, CYB5B, KRABD3, NOL4, FICD, CILP2, KIAA1671, LRP5, ADAM22, NOC2L, LIMK1, NDUFA5,
TNPO1, SELENBP1, SEC61B, LRRC45, H2BC17, SMARCA2, UCP2, CDNF, WBP2NL, AQP5, TMEM221, UQCC5, ATXN1L, GABRQ, TMEM117, NFKBIB, DPY19L1, HFE, CEP55, LRRC39, NDUFS4, ASIC1, PCYT2, ST3GAL5, DIO2,
MKX, NAV1, CCNB2, PDE1A, ZC3H11A, CASR, NHLH2, PDLIM4, CCDC91, MAST2, ZNF577, CTPS1, PDHX, IRF1, PSMD8, ASXL2, PSMD11, WNK2, RAB17, ANP32B
